Clobetasol propionate_NCI-H1573
Homo sapiens, Harmonizome dataset Tahoe Therapeutics Tahoe 100M Perturbation Atlas

Clobetasol propionate perturbation in NCI-H1573 cell line (Tahoe Therapeutics)

Set type: drug perturbation
Association: gene-drug perturbation associations by differential expression of gene following drug perturbation
Measurement: gene expression by RNA-seq

Increased expression (100):
S100P ATP1A4 PDE4D SIPA1L1 MAP2K1 EGFR AHNAK CAV1 CES1 TBC1D8 MT2A FRY MAML3 TMTC2 FGD4 EFNA5 TOP1 AKAP13 IRS2 MGST1 PACSIN2 TES BIRC3 ATP11A DSPP
TANC2 PLEC ESYT2 MCTP1 DNER FKBP5 CD109 DYNC2I1 RALGAPA2 MAP4K4 LRBA NEBL SCEL SMYD3 FARP1 SLC26A2 ANK3 MCL1 UBE2E2 LRP12 ANKRD11 SCNN1G SOS1 SUMF1 SLC7A11
PTPN12 MLKL MKI67 VCL GBE1 FOXP1 SHC1 PTPRN2 HOMER2 FAT1 DNAJC3 CAPRIN2 IGF1R CMIP YAP1 UGGT2 TRIP12 ATF6 HYOU1 CCSER1 TJP1 DIP2C CLMN DOCK5 ZFP36L1
ANKRD17 RAD51B STK24 FBXW7 MTHFD2L MACF1 STAT3 SKI PYGL ARHGAP32 SFPQ GCLC MPRIP MOSMO SGPP2 GOLGB1 KPNA4 FAF1 SPDYA MT1X THSD4 SETX POLGARF ZC3H12C PTPN1

Decreased expression (100):
- ERO1A (endoplasmic reticulum oxidoreductase 1 alpha)
- GAPDH (glyceraldehyde-3-phosphate dehydrogenase)
- NDRG1 (N-myc downstream regulated 1)
- TXNRD1 (thioredoxin reductase 1)
- ASPH (aspartate beta-hydroxylase)
- TMSB10 (thymosin beta 10)
- CEACAM6 (CEA cell adhesion molecule 6)
- FTL (ferritin light chain)
- SEMA3C (semaphorin 3C)
- PTMA (prothymosin alpha)
- LAMC2 (laminin subunit gamma 2)
- PKM (pyruvate kinase M1/2)
- TPT1 (tumor protein, translationally-controlled 1)
- GPRC5A (G protein-coupled receptor class C group 5 member A)
- CYP24A1 (cytochrome P450 family 24 subfamily A member 1)
- CXCL8 (C-X-C motif chemokine ligand 8)
- STC1 (stanniocalcin 1)
- ACTG1 (actin gamma 1)
- LRP1B (LDL receptor related protein 1B)
- RICTOR (RPTOR independent companion of MTOR complex 2)
- LOC112694756 (uncharaterized LOC112694756)
- CEACAM5 (CEA cell adhesion molecule 5)
- SEMA4B (semaphorin 4B)
- IGFBP3 (insulin like growth factor binding protein 3)
- PHLDA1 (pleckstrin homology like domain family A member 1)
- RBPJ (recombination signal binding protein for immunoglobulin kappa J region)
- ATP2B1 (ATPase plasma membrane Ca2+ transporting 1)
- SLC25A37 (solute carrier family 25 member 37)
- EGR1 (early growth response 1)
- SEC61G (SEC61 translocon subunit gamma)
- B2M (beta-2-microglobulin)
- KMT2E (lysine methyltransferase 2E (inactive))
- HERC4 (HECT and RLD domain containing E3 ubiquitin protein ligase 4)
- BTG1 (BTG anti-proliferation factor 1)
- SLC38A1 (solute carrier family 38 member 1)
- ATP1B1 (ATPase Na+/K+ transporting subunit beta 1)
- RPLP1 (ribosomal protein lateral stalk subunit P1)
- GNPDA1 (glucosamine-6-phosphate deaminase 1)
- ABLIM1 (actin binding LIM protein 1)
- PDE8A (phosphodiesterase 8A)
- FNDC3B (fibronectin type III domain containing 3B)
- PTGS2 (prostaglandin-endoperoxide synthase 2)
- RPL35A (ribosomal protein L35a)
- HMGA1 (high mobility group AT-hook 1)
- ARRDC3 (arrestin domain containing 3)
- IER3 (immediate early response 3)
- RAB27B (RAB27B, member RAS oncogene family)
- ITGB1 (integrin subunit beta 1)
- DSCAM (DS cell adhesion molecule)
- IGFBP5 (insulin like growth factor binding protein 5)
- S100A10 (S100 calcium binding protein A10)
- MAP7 (microtubule associated protein 7)
- KCNMA1 (potassium calcium-activated channel subfamily M alpha 1)
- FHIP1A (FHF complex subunit HOOK interacting protein 1A)
- PABPC1 (poly(A) binding protein cytoplasmic 1)
- NGLY1 (N-glycanase 1)
- GRB10 (growth factor receptor bound protein 10)
- ELF3 (E74 like ETS transcription factor 3)
- LAMB3 (laminin subunit beta 3)
- EIF1 (eukaryotic translation initiation factor 1)
- ANKRD12 (ankyrin repeat domain 12)
- RPS8 (ribosomal protein S8)
- NR4A2 (nuclear receptor subfamily 4 group A member 2)
- VOPP1 (VOPP1 WW domain binding protein)
- PTPRM (protein tyrosine phosphatase receptor type M)
- SMAD3 (SMAD family member 3)
- MAP3K20 (mitogen-activated protein kinase kinase kinase 20)
- CDCP1 (CUB domain containing protein 1)
- EYA2 (EYA transcriptional coactivator and phosphatase 2)
- RPS3 (ribosomal protein S3)
- FAM13A (family with sequence similarity 13 member A)
- CD55 (CD55 molecule (Cromer blood group))
- GNAS (GNAS complex locus)
- COXFA4L3 (cytochrome c oxidase associated subunit FA4L3)
- NR3C1 (nuclear receptor subfamily 3 group C member 1)
- KRT18 (keratin 18)
- HLA-B (major histocompatibility complex, class I, B)
- SQSTM1 (sequestosome 1)
- CPE (carboxypeptidase E)
- ENO1 (enolase 1)
- P4HA1 (prolyl 4-hydroxylase subunit alpha 1)
- RPS24 (ribosomal protein S24)
- RPL37A (ribosomal protein L37a)
- AREG (amphiregulin)
- HILPDA (hypoxia inducible lipid droplet associated)
- IFI6 (interferon alpha inducible protein 6)
- S100A6 (S100 calcium binding protein A6)
- KRT7 (keratin 7)
- NHS (NHS actin remodeling regulator)
- PARD3 (par-3 family cell polarity regulator)
- RPS25 (ribosomal protein S25)
- RPL34 (ribosomal protein L34)
- SMURF1 (SMAD specific E3 ubiquitin protein ligase 1)
- HBP1 (HMG-box transcription factor 1)
- ZMYND8 (zinc finger MYND-type containing 8)
- GULP1 (GULP PTB domain containing engulfment adaptor 1)
- H1-0 (H1.0 linker histone)
- CEMIP (cell migration inducing hyaluronidase 1)
- RPS6 (ribosomal protein S6)
- SLC5A3 (solute carrier family 5 member 3)
